KMT2A KO MOUSE GSE24964 CREEDSID GENE 3009 DOWN
Mus musculus (genes given as human orthologs), ChEA3 benchmark signatures

Content: genes that go down after a single transcription factor is knocked out, knocked down or overexpressed (GEO study)

Genes (293):
ACADM, ACOT2, ADAM23, ADAM9, ADAMTS1, ADAMTS5, ADAR, ADGRF5, AEBP1, AGA, AGT, AK1, ANGPT1, ANXA8, AOC3, APLP2, APOD, ARHGDIB, ARL14EP, ARL2BP, ARSB, ASCC3, ASPN, ATP6V0A1, B2M,
BGN, BICC1, BST2, C3, CASK, CASP7, CASP8, CAVIN1, CCDC80, CCL5, CCL7, CCNG1, CD164, CD36, CD47, CD53, CD80, CD93, CDKN1A, CLDN15, CLEC2D, CMTM3, COBLL1, COL3A1, COL6A1,
COL6A2, COL6A3, COX18, CPQ, CSF1, CST3, CTSO, CXCL10, CYB5A, CYB5R3, CYP1B1, DAP, DCXR, DDR2, DHX58, DLG5, DTX3L, DVL3, EBF1, EDA2R, EEIG2, EHD2, EIF2AK2, ELMOD2, EMC2,
EMC7, ENPEP, EPDR1, EPHA7, EPHX1, ERBIN, EREG, F3, FABP4, FAR1, FGF2, FKBP9, FMR1, FNDC3A, FOXC1, FST, FSTL1, GALK2, GAS1, GATA6, GBP2, GBP3, GBP7, GC, GCLC,
GDF15, GHITM, GNAO1, GNAQ, GNS, GPX8, GRIA3, GRINA, GRN, GSTM1, GVINP1, H1-2, H2BC4, HEG1, HELZ2, HERC6, HOXC6, HOXC8, HOXC9, HP, HSPB8, IDH1, IFI27, IFI35, IFI44,
IFI44L, IFIH1, IFIT1, IFIT2, IFIT3, IFITM2, IFITM3, IFNGR1, IGF2R, IL1RN, IL6ST, IRF7, IRF9, IRGM, ITFG1, ITIH2, ITM2B, JPT2, LAPTM4A, LBP, LCN2, LGALS3BP, LGALS8, LGALS9, LIMS1,
LIPA, LOX, LOXL3, LPL, LRRC32, LY6E, LY96, MAN2A1, MASP1, MCM6, MDM2, MGP, MGST1, MME, MMP19, MMP2, MNDA, MPP1, MRPS6, MYD88, N4BP1, NAAA, NGF, NOVA1, NPC2,
NPNT, OAS2, OAS3, OGFR, OGN, OSMR, PAM, PARP11, PARP12, PARP14, PCBD1, PCDH19, PCNA, PCOLCE, PCOLCE2, PCSK6, PDCD4, PDGFRA, PDGFRB, PEG10, PGRMC1, PHLDA3, PIK3R1, PLA1A, PLOD3,
PLPP3, PLTP, PNPT1, PPARG, PRELP, PRKAR1A, PROS1, PRR16, PSAP, PSMB9, PSRC1, PTEN, PTN, PTPN14, PTPRJ, PYHIN1, RBPMS, RGMB, RIGI, RND3, RNF114, RNF213, RSAD2, RSPO2, RTP4,
S100A4, S1PR3, SAA3P, SAMD9L, SAMHD1, SCAND1, SCRN3, SDC1, SELENOP, SEMA5A, SERINC3, SERPINB9, SGCE, SGPL1, SH3BGRL, SHISA5, SLC18B1, SLC25A17, SLC38A2, SLC3A2, SLC43A3, SLC50A1, SLC5A3, SLC66A3, SLC75A1,
SMARCA2, SNAI2, SP100, SPARC, SPARCL1, SPP1, SPRR1A, SPTLC2, SQSTM1, SSBP2, STAT1, STAT2, SULF2, TAP1, TAPBP, TGFBI, THBD, THBS2, TLR3, TMBIM6, TMEM209, TNFRSF21, TOR1AIP1, TOR3A, TRAFD1,
TSPAN31, TWSG1, TXNIP, UBE2H, UBE2L6, UGT1A10, USP18, USP25, VEGFD, VPS25, WASHC3, XAF1, XDH, ZBP1, ZC2HC1A, ZC3HAV1, ZDHHC4, ZFAND2A
